# RITA

Organism: Homo sapiens
Source: Enrichr library LINCS L1000 Chem Pert Consensus Sigs
Set type: genes differentially expressed after treatment with a drug or compound
Resource: https://maayanlab.cloud/sigcom-lincs/#/Download

Up-regulated or higher (243):
ABHD3, ADIRF, ADO, AHSA1, AIMP2, AKR1C2, AMIGO2, ANPEP, ANXA4, APOBEC3B, ARHGAP1, ARHGEF2, ARPC5L, ASNS, ATF5, ATMIN, ATP13A2, BCL2L1, BCOR, BEX3, BGN, BRD2, CAPRIN2, CASP3, CAVIN1,
CBS, CBX6, CCDC86, CCDC92, CCNE1, CDC42EP3, CDKN1A, CERK, CERS2, CFB, CHAC1, CHORDC1, CLDN4, COL4A3, COL9A2, COMP, CPB1, CSK, CSNK1E, CTPS1, CTSK, CXCL13, DCK, DCLK1, DEGS1,
DKC1, DKK1, DLX2, DNAJA3, DNAJB14, DNTTIP2, DSP, DUSP3, DUSP6, DUSP7, DVL1, EIF1AY, ELN, ELP5, EML3, ENTR1, FEN1, FOSL1, FXR2, GADD45A, GATA2, GCLM, GEMIN4, GIMAP6, GLRX2,
GLS, GNA11, GPX1, GRSF1, GSAP, GUCY1A1, HAUS3, HMOX1, HSPA1A, HSPH1, ID1, IFIT5, IGFBP6, IGHMBP2, IL13RA2, INPP5E, IRAK1, ISG20L2, ITGBL1, ITPR3, JAG1, JCHAIN, KCNE4, KCTD5, KDM5D,
KEAP1, KIF1A, KLF10, KLHL21, KRT14, KRT16, KRT17, KRT18, KRT19, KRT7, LDOC1, LRFN4, LRRC15, MAEA, MAFB, MAGEA3, MAGEA6, MAP9, MCAT, MICAL2, MLLT11, MOK, MPRIP, MRM2, MRM3,
MRPS2, MSANTD2, MT1M, MTERF3, MTHFD2, MXRA7, NAT1, NKX3-1, NOP56, NOTCH1, NPY, NUDT1, NUP50, ODC1, P4HTM, PAK1IP1, PAQR3, PCGF3, PCK2, PDLIM2, PFN2, PIGG, PLCB3, PLEKHF1, PLEKHM1,
PLS3, PLSCR3, PLXNB2, PMAIP1, PMP22, POLR2H, POLR2L, POMGNT1, PPIF, PPP1R3C, PPP2R1B, PRKCZ, PRPF4, PRR5, PSMA4, PSMB5, PSMC3IP, PSMD2, PWWP3A, QDPR, RDH14, RECQL, REEP1, RFX5, RGS4,
RIC8A, RNF6, RPS4Y1, RRP1B, RXRA, RXYLT1, SCAND1, SCG5, SCO2, SERPINE2, SESN1, SFN, SIRT3, SLBP, SLC20A1, SLC25A15, SLC7A5, SMAD1, SMG8, SMURF2, SNAI2, SORBS3, SPATA20, SPHK1, SPR,
SSH1, STC2, STEAP3, STK25, STK26, SUV39H1, TAX1BP3, TBC1D9, TBK1, TFAM, TIPIN, TMEM158, TNFRSF10B, TNFRSF25, TOB1, TOMM34, TPD52L2, TPSAB1, TPSB2, TRAPPC4, TSPAN4, TSPO, TVP23B, TWF1, TXLNA,
TYMS, UBE2M, UBE2Q1, UGDH, UNC119B, UTP14A, XPOT, YRDC, ZBED4, ZGPAT, ZNF12, ZNF232, ZNF302, ZNF45, ZNF512B, ZNF562, ZNF593, ZWINT

Down-regulated or lower (246):
CAMK2N1, MUC4, FAR2, ANXA3, CXCL1, CDK2AP2, SCEL, MYCN, PLCB1, LITAF, CDH6, MMP10, SCD5, PTPRG, SPINK4, CANX, CSGALNACT1, BMP7, ZHX2, SOBP, TMT1A, PITPNC1, DEFB1, S100P, BBOX1,
GAB2, DMAC2L, ATP10B, ABLIM1, GNA13, NRCAM, KLK11, PCCA, PIGR, EML4, NR4A3, CDK14, RARRES1, SPRR1B, SMAP1, MS4A3, PLCB4, EDN3, TCN1, ROBO1, HMGCS1, ATG5, FABP7, CASK, MGLL,
PLIN2, MAP2K6, IDH2, LRP4, VWF, CD200, PIK3CB, EPHB2, PPP2R3C, GMDS, GPRC5A, CXCL8, CXCL3, IDI1, LMBRD1, ATXN1, CADPS2, SOD2, CD55, EPHB3, HBP1, INSIG1, KLF6, ANO10, CFI,
SLC6A14, SERPINA3, SCD, VPS28, SORL1, PJA2, BNIP3L, TNFSF10, MVP, RGCC, COMMD10, NMD3, FCGBP, ATF6, CLCA1, CLDN8, SPINK5, NCK1, CEACAM6, STAR, PLOD2, LGALS1, ATP5F1C, VSNL1, IGFBP5,
CXCL5, ACKR3, GCNT3, LEFTY1, PLLP, ARFGEF1, ST6GAL1, DHCR24, AKAP12, LYZ, DNAJB9, EPS8, SERPINB3, SERPINB4, GPRC5B, IL6ST, CEACAM5, MTUS1, SQLE, CPD, HSPA2, SELENOP, TFF3, CCL20, ITM2C,
TF, PLD1, OPHN1, PDCD4, NEDD9, JARID2, MATN2, NEBL, DUOX2, GM2A, INHBB, STC1, MSRA, RMND1, FOSL2, UGP2, PLA2G2A, WAC, RPS6KA2, SDC2, DHCR7, HILPDA, F2RL1, TIPARP, DHRS9,
BHLHE40, DLK1, COL18A1, LAMA4, SRGN, WFDC2, IGF1R, SMPDL3A, ALOX5AP, HSD11B2, SALL1, LDLR, SLC2A10, MAN2A1, MBNL2, EGLN3, CLDN10, TMPRSS4, TFPI, FA2H, AOC1, TMEM135, GATM, UQCRC2, CEACAM1,
TGFBR3, TGFBR2, HP, SNCAIP, SLC39A8, IMPA2, COG5, SLC12A2, DAAM1, NCAM1, MDFIC, PKIG, TNC, FGFBP1, SEMA3A, SLC24A3, CDK19, SERPINA5, FOXN3, MUC2, PEG3, TCF12, SCNN1A, LGALS4, ZNF277,
CEACAM7, S100A7, MAL, MSMO1, EMX2, ENPP2, CST1, ACTG2, CLCA4, DST, PLP1, ACAT2, NDUFS4, MGST3, MNAT1, LCN2, SPARCL1, MUC5B, STXBP6, CUX1, UCP2, C3, PBX1, RNASET2, ITGA6,
APOLD1, S100A9, TRIM2, PI3, REV3L, AACS, TFF1, ADAM10, ABCG2, DHRS3, ERP44, OLFM4, COL15A1, PLK1, KRT20, PDE4B, PMP2, INSR, RGS10, FNDC3B, SSR3
